# Insoluble Proteins Enriched In Cerebellum Of 8 Wk R6/2 Mice Vs WT PMID29166617

Organism: Mus musculus
Source: Enrichr library HDSigDB Mouse 2021
Set type: gene signatures collected for Huntington's disease research
Resource: https://www.hdinhd.org/

Genes (67):
Add2 Adrm1 Agk Akap12 Ap1b1 Arglu1 Arhgap25 Arl6ip4 Atp1a2 Atp6v1h Basp1 Brd2 Brd3 Cdc40 Cdc42bpb Cstf3 Cul5 Ddx46 Dhx30 Dlst Dmxl1 Dock10 Fam120c Gcn1 Glcci1
Gng2 Gprin3 Gtf2i Gtf2ird2 Hdgfl3 Hnrnpa1 Hnrnpr Ipo9 Jakmip3 Kif2a Kif2c Nbea Nemf Nf1 Nono Nop56 Npepps Ola1 Pbrm1 Pgd Plcl2 Prdx2 Prpf40b Reps1 Rpl10a
Rpl17 Rpl23a Rpl32 Rps2 Rps3 Rtcb Scaf11 Son Srsf6 Stx12 Syn1 Syp Thrap3 Trip12 Xpo7 Ywhab Zc3h18

Study: PMID:29166617
